# Genes Down-Regulated In R6/2 Mice Treated With AAV9-Eif2a-Nme1-EF2a-GFP Vs Control GSE141856

Organism: Mus musculus
Source: Enrichr library HDSigDB Mouse 2021
Set type: gene signatures collected for Huntington's disease research
Resource: https://www.hdinhd.org/

Genes (123):
Calm1, Rabac1, Thy1, Slc25a4, Atp1b1, Prkacb, Ndfip2, Nlgn1, Cpe, Pcsk1n, Eif1, Plppr4, Ptgds, Apc, Maged1, Tecr, Zfr, Cltc, Clstn1, Norad, Atp8a1, Ranbp2, Aplp1, Tmod2, Scg2,
Hsp90ab1, Ubc, Aplp2, Nckap1, Hsp90aa1, Adcy5, Cdc50a, Penk, Myl6, Caly, Rps14, Scg5, App, Atp1a3, Arl6ip1, Setd2, Bsg, Rtn4, Psap, Akap11, Elmod1, Nsg2, Cox7a2, Tspan3, Rtn3,
Tm9sf3, Atp2a2, Eif4g2, Fkbp1a, Cd47, Atp6ap2, Syt11, Itfg1, Gabrb3, Ckb, Atp6v0c, Serinc1, Tcaf1, Plp1, Prnp, mt-Nd2, Ppp3ca, mt-Cytb, Ndufc2, Septin7, Nalcn, Cox4i1, Epha4, Gas5, Tac1,
Pja2, Map1b, Gpr88, Tuba1a, Gnas, Pafah1b1, Ldhb, Rtn1, Actg1, Coxfa4, Ndfip1, Nceh1, Gprasp1, G3bp2, Lnpep, Tax1bp1, Tmem59, Actb, Bex1, Ptn, Cdc42, Calm2, Fth1, Fut9, Itm2b,
Apoe, Cadm2, Cox5a, Cd81, Cep70, Trip12, Tspan7, Calr, Tomm20, Alcam, Apod, Gapdhrt2, Ddx24, Ywhab, Tpt1, Usp14, Nrgn, Nme7, Cacna2d1, Ly6h, Eif3a, Usp9x, Cst3

Study: GSE141856
